Gene set: BA-86-YY52_0.1uM
Species: Homo sapiens
Database: Harmonizome dataset NIBR DRUG-seq U2OS MoA Box Gene Expression Profiles
Description: Dose=0.1uM, (2S,7R)-4-methyl-4,9-diazatetracyclo[7.6.1.02,7.012,16]hexadeca-1(15),12(16),13-triene, 5-HT2C Antagonists;5-HT2B Antagonists targeting HTR2B, HTR2C (Novartis, 14988831)
Link: https://pubchem.ncbi.nlm.nih.gov/compound/14988831
Set type: drug perturbation
Association: gene-drug perturbation associations by differential expression of gene following drug perturbation
Measurement: gene expression by RNA-seq

Increased expression (8):
RPL31, TRMT112, RPS29, RERGL, RPS24, TMSB10, CCT5, RPS13

Decreased expression (5):
MYL6, RPL11, LRTOMT, COL1A1, LRRC37B
